Set: Vinorelbine-1.5 mg/kg in Saline-Rat-Liver-3d
Species: Rattus norvegicus
Database: Enrichr library DrugMatrix
Set type: genes differentially expressed in rat or human cells and tissues after a compound
Resource: https://ntp.niehs.nih.gov/drugmatrix/

Up-regulated or higher (297):
Ace Acsl1 Agpat2 Ahcy Alb Aldh3a2 Anapc11 Apcs Apoa1 Apoa5 Apoc1 Arf4 Arf5 Arl6ip5 Arpc1a As3mt Asgr1 Atf3 Atp5f1c Atp5pb Atp5po Atp6ap2 Atp6v0b Atp6v1c1 Atp6v1h
Azgp1 Baat Babam2 Bcap31 Brk1 Bzw1 C18h18orf32 C1galt1c1 C2 C4bpa C4bpb C5h1orf50 C5l1 C9 Canx Cbr4 Ccl6 Cd1d1 Cd302 Cd63 Cdc42 Cdc50a Cdh1 Cdo1 Cela1
Cept1 Ces1e Cfi Chpt1 Ciao2a Cib1 Cisd1 Cmbl Cmpk1 Cnih4 Commd6 Comt Cops9 Cox14 Cox7b Cstb Cxcl1 Cxcl9 Cyp17a1 Cyp1a2 Cyp2a2 Dcxr Depp1 Dhrs1 Dnaja2
Dnajc24 Dnajc3 Dnase1l3 Uox Dpyd Dram2 Ebp Ebpl Echs1 Eci3 Eef1b2 Ei24 Eif2s1 Eif2s2 Eif5 Ephx2 Erlin1 Fbxo9 Fmc1 Fmo5 Fos G0s2 G6pc1 Gadd45a Gc
Gdi2 Gk Glyatl2 Gmfg Gnpnat1 Gpnmb Grpel1 Gstt3 Gtf2h5 Hao2 Hprt1 Hrg Hsbp1 Hsd17b10 Hsd17b6 HSD3B Hsd3b7 Hspa8 Hspe1 Id2 Id4 Il1a Immt Isca2 Isoc2b
Itih4 Ivd Jagn1 Pnp Ldha Ldhal1 Lmbrd1 LOC302085 LOC498277 Lrp1 Ltap1 Lyplal1 Magt1 Map2k5 Marchf6 Mat2b Mcee Mgst1 Mpc1 Mrpl14 Mrpl15 Mrpl16 Mrpl18 Mrpl21 Mrpl28
Mrpl30 Mrpl32 Mrpl41 Mrpl53 Mrpl9 Mrps23 Mrps33 Mrps35 Mrps7 Msrb1 Mtch2 Mterf4 Mtx2 Naxd Ndfip1 Ndufb11 Ndufb5 Ndufb8 Nfe2l2 Ngrn Nit2 Nsa2 Nsmaf Nubp1 Nudt7
Omd Orm1 Pah Pbld1 Pck1 Pdcd6 Pdcd6ip Pdia4 Pecr Pfdn1 Pfdn5 Pfkfb1 Pgcka1 Pgk1 Pgrmc1 Phpt1 Plac8 Pold4 Polr2i Pon1 Pon2 Pop5 Ppa1 Ppie Ppp1ca Prdx2
Prdx4 Prpsap2 Psma5 Psma6 Psmb7 Psmd6 Rab17 Rab29 Rab5if Rack1 Rarres2 Rbp1 Rcl1 Rdh16 Retsat RGD1561181 Rnase4 Rnaset2 Rpl10a Rpl12 Rpl32 Rpp14 Rps11 Rps17 Rps19
Rps20 Rps3a Rpsa RT1-Da S100a16 Sar1b Sdf2l1 Sdf4 Sdhd Sec11a Sec11c Selenof Selenoh Selenop Selenow Serpina10 Sert1 Skic8 Slc19a2 Slco1a1 Slco2b1 Smad5 Smim14 Smim7 Snrnp27
Snw1 Ssna1 St3gal6 Stat3 Stmn1 SULT1C1 Sult1e1 Tagln2 Tbca Tbce Timm10 Timm23 Timm8a1 Tm4sf4 Tmed2 Tmed7 Tmem147 Tmem14c Tmem205 Tmem208 Tmem218 Tmem256 Tmem50a Tmem53 Tmt1a
Tprg1l Tsc22d3 Ttc1 Txn1 Txndc12 Ubl3 Ugp2 Ugt2b15 Uqcc2 Uqcrc2 Uqcrh Uxt Vamp5 Vmp1 Washc3 Yipf1 Yipf5 Zfand6 Zfhx4 Zfp36l1 Zfyve21

Down-regulated or lower (303):
Pigr Pklr Dmgdh Cyp4f6 Slc10a1 Kcna2 Plau Smpd1 Ube2f RGD1565157 Lipc Fbp1 Copb2 Ghdc Tomm22 Trim28 Slc2a2 Fam98a Tmem176a Hnrnpk Psme1 Kdelr2 Nlgn2 Prdx1 Mpnd
Rpl10 Myd88 Tln2 Aox1 Mrps5 Psmb3 Gbe1 Mrfap1 Cyp3a18 Ibsp Cyp7a1 Pgls C1qa Popdc2 Fabp1 Acaa1b Asic3 Mat1a Snx3 Wbp2 Cd74 Akr1d1 Inpp5b Stard10 Cavin3
Plbd1 Rida Hp Pgap6 Ppif Cisd3 Sod1 Cyp2c22 Lcat Proc Pacc1 Hnrnpm Mif Atp5f1d Ybx3 Acox1 Ethe1 Acaa2 Reep6 Fasn Mgat4b Slc25a30 Gamt Stac3 Capn15
Pabir1 Ccdc47 Akr1a1 LOC120101643 Atp5mc3 Tram1 Prph Cyp51 Ugdh Cfl1 C1qbp Lurap1l Stbd1 Macroh2a1 Alcam Fahd2a Tst Decr1 Mogs Ddx1 Hhex Nme2 Slc22a18 LOC685548 Ephx1
Bri3 Fabp7 Rnf130 Zc3h15-ps3 Tmem150a Ncln Apoa2 Psma1 Cp A2m Copz1 Rps15 Mpst Taldo1 C1s Enpp3 Xylb Lyve1 Srd5a1 Tubb4b Cops6 Spp2 Icam1 Csrp1 Cebpa
Bkgd Alas2 Gstm1 Gsta3 Bola1 Lhpp Ndufb10 Clu Ppp2r1b Slc25a3 Mdh2 Dynll2 Slc37a4 Lcn2 Acly Cnpy3 Serpina3c Mtarc2 C1qb Insig2 Golga7 Prelid1 Wbp1l Herpud1 Furin Wdr83os
Acsl4 Sdhb Phb2 Psmc1 Psmd2 Cpb2 Pttg1ip Sparc Me1 Prlr Akr7a3 Hadh Klkb1 Dars1 Asgr2 Hspa5 Hmgn1 Rps6 Gsta2 Apoe Atp5f1a Abcc2 Rpl23 Etfb Fcgrt
C3 Macrod1 Fth1 Cox5a Os9 Cdv3l1 Fads1 Fads2 Lsr Rmnd5a Slc27a2 Sult2a1 Cope Chchd3 Pemt Srm Banf1 Nos2 Atp5mc1 C13h1orf115 Ang Tgoln2 Ppdpf Tsku Tacr1
Bckdhb Adi1 Gars1 Dio1 Slc25a25 Scp2 Acy1 Itih3 Tmem248 Gckr Alad Cyb5a Cycs Cyp2e1 F10 Slc38a3 Bsg Arap1 Shmt2 Abhd2 Mbl1 Akr1c14 Abcb11 Adh1c Kdelr1
Dgat2 Katnbl1 Rpl29 Hpn Nipsnap1 Rnf10 Timm13 Nudt4 Ndufb7 Plbd2 Avpr1a Tnfsf12 Aspg Copa Ndufs7 Osgin1 Abcc6 Samm50 Rrp7a Gnmt Cyp2c11 Nrep Hsd17b2 Vdac2 Msmo1
Rpl18 Pdlim1 Grhpr Serping1 Adora3 Dhtkd1 Fkbp1a Lypla1 RGD1564906 Pkdcc Amfr Shfl Use1 Vps51 Slc22a7 Dpys Thnsl2 Trir Haao Mtarc1 Sephs1 Tpt1 Upb1 Irak1 Rbis
Cdip1 Glod5 Pmvk Pyroxd2 Tor1a Sars1 Fetub Fgb Eef2 Chka Prodh2 Urah Serp1 Myh9 Rheb Ca3 C5h1orf210 Guk1 Ddc Plg Pgam1 Ap2m1 Nsdhl Rpl39 Acadvl
Tmed9 Lrpprc
